Organism: Homo sapiens
Source: Enrichr library Ligand Perturbations from GEO
Set type: genes differentially expressed after treatment with a ligand
Resource: http://www.ncbi.nlm.nih.gov/geo/

Up-regulated or higher (331):
FAM216A ARSG LOC100505716 SLC9A3-OT1 NFRKB LOC100506870 SFRP2 CNN3 SPINK6 LOC728903 IQUB MED25 ERVK13-1 NLRP11 CRB2 FAR2P1 ALDH3A2 JAKMIP2 CHST7 LOC642776 GPRASP1 CHGB LRRC69 IGFN1 LOC100507636
PRKG1 IGF2BP2 PRO2012 NRTN LINC00842 TEX19 DPP3 LOC100506379 CRYAB LOC100506856 LOC100127886 DNAJA3 ZNF630 ST6GALNAC3 SLC6A9 CSTB PMS2P3 ZNF132 LOC648556 GPAT2 MPV17 UNC119B ADGRD1 ZNF250 LOC100129198
RGS5 ZNF749 LOC100506819 GABRG1 PGCKA1 TMED6 COL1A2 CCDC68 IQCH-AS1 LOC101928865 LOC153684 AMOTL1 ALDH1A3 LOC100505490 EPHA4 HSD17B2 KIAA1210 DKFZP434C153 CCDC102B MIR210HG GARIN5A INCENP MTUS1 LOC100507506 LOC101929162
ABHD14B SNHG4 SCART1 CYTOR ZBTB26 MGC24103 ABCC2 ZNF595 MAP3K15 APOD MON1A CFAP47 KRT81 AKR1C3 HSD11B2 ZYG11A IFT38 PLCB1 PRPH2 S100A5 FICD FAM241A LOC100510557 ALDH6A1 LBH
LOC100132356 MELTF-AS1 MGC16275 TCIM ESRP1 ZNF140 SCFD2 LOC100505956 PGBD4 LOC100131015 CYP2C18 MAP2 SGK1 OCR1 MITF MEST PCDHB5 LOC150776 AHI1-DT OR2B2 LOC285178 CAPN3 GRID1-AS1 FOSB RAB27B
EMX2 RBM12B-AS1 MIR186 C6orf147 SLC43A1 C2orf81 PLEKHG4B ANKRD36B LYG2 APEH PRKCA RCN1 DNM1 SAMTOR PIK3IP1-DT MCOLN3 SCMH1 LBX2-AS1 CLDN16 KCNJ13 B3GALT1 LOC102724814 CRMP1 CAV1 NAGPA
LINC01260 ST6GALNAC2 TCN1 C8orf82 HLA-DQA1 CFHR1 ANXA10 STX18-AS1 DCBLD2 CFAP69 CCDC152 ZNF263 VLDLR CDH2 CTH ZNF558 APOO ADAM1A ADGRG6 MSH4 PRR4 BTD FAM53B-AS1 CPS1 SIRT4
GNAZ LINC00920 LOC283588 LOC100286925 SNORA28 GRIN2D SLC22A2 GNAT3 CCDC9B MCTP1 DISP2 NAV3 GPR146 THBS3 PRR15 GPR183 ZNF233 CILP2 ZMAT1 SDK2 LOC440704 SPP1 DNAJC30 DDR2 TRIM55
PI4KA PCDHB10 FGF9 DHTKD1 ZNRF2P1 ZFAT LOC100129917 LONRF2 LOC100294362 LOC100510692 MYO16 LOC100507248 SLC2A6 LINC01091 NEXN SPIN2B SPEN-AS1 LOC400548 THBS4 SLC38A4 ZKSCAN1 PIGZ PLEKHG1 CPA1 LINC00473
CUTC SAMD13 RASGRP1 CDK20 FKRP BLOC1S4 RIPOR3 TRIM56 SPC24 LOC284023 LOC100128840 PTP4A3 RGS4 CLGN CHRDL1 CDC42EP5 DKFZP586I1420 BBS5 LOXL1-AS1 TM4SF20 SHROOM2 LOC100130815 LOC100507054 TTC28 ZNF354B
ADORA2B MARF1 NOVA1 CDKN2A-AS1 GNAS-AS1 TACSTD2 FAM217A KLRB1 HHAT LOC100506582 LOXL1 ZFPM2 TPPP ARB2A DEMA1 SPRYD7 LOC100129029 S100A14 MALL CC2D2A SMPX LINC01465 DLX6-AS1 LOC100128737 TPTE2P1
TPPP3 PRO0471 PINLYP WHRN DNMBP CRIP1 THRSP LINC01186 CDH16 LMCD1 DDX53 FAM230C C2CD4A TGFBR2 CDH1 CCNYL2 ARMCX2 CRYL1 EPCAM OGT ZSWIM2 SLC25A25-AS1 BCKDHB ST3GAL6 H4C8
ALKBH3-AS1 SRRM5 SULF2 PRB3 CCDC87 LOC646014 ADIRF-AS1 INPP5E PRTFDC1 ZNF385B LOC100506357 ACBD4 PIK3C2B LINC00632 PCDH9 MNT DBIL5P2 SNX21 GLB1L PTX3 SLC16A5 SMAD5-AS1 LOC553137 PCDHB7 FAHD2CP
ASB13 LINC00537 EMP1 C1ORF134 LOC653513 EXTL2

Down-regulated or lower (269):
LOC79160 C1orf159 PAQR5 MRPL45P2 B3GNT3 HIF1A LOC728613 HSPH1 CDT1 TGM2 NMUR2 PPP1R2C TIMM29 PMS2P4 KLHL2 CATSPER3 CILP LOC100287728 GBP3 CHPF2 SLC19A2 CADPS2 SF3B4 TNFAIP2 CXCL1
POLE3 CYBC1 LOC401052 NIBAN1 PIH1D2 ONECUT2 TPST1 RUSC2 MST1 FAM234A ZGPAT AREG TIGD3 MRPL41 SF3A2 LOC100289098 NUP50-DT AADACL2 OR5V1 LOC284219 P2RY12 CLRN3 IQCC ZNF8 LINC02210
PRAG1 LRRC10B CTNNBIP1 BCL11A CXCL3 SMIM5 IFNGR1 USP30 PLEKHF2 ZNF616 EOLA1-DT EPS8L3 ZCWPW2 TSHB UGP2 CXCL8 RHOU LRRC46 TESK1 ZBTB18 CDR2 COX19 CALB2 PNPLA3 SLC12A9
SPINK1 LOC728789 CHAC2 SLC67A1-AS CDA WNT6 GDF1 JAG1 ERCC4 ASB12 LINC01088 SMAD7 PYROXD2 VAX2 KANSL1-AS1 PYGM SCN1B LINC00487 EPHA2 LINC00663 DSTN COX17 PPP1R14C MST1R HRH1
ETV2 LOC100288781 ARID3B MT2A GNG11 RNF32-DT NT5E LOC100508342 TTLL6 DEPDC7 IL20RB GLI4 LRFN3 RD3 MMP9 MYO18A CD274 CHCHD4 LOC153682 CYP27A1 TEX14 LOC729887 LOC101928710 HOXA2 OR7E87P
CACNA1G-AS1 LOC153577 INAVA LOC338620 RTN4RL1 SMIM24 GSKIP MZT2A NOG PLCD1 SIGLEC1 SOD2 NECAP2 ACTRT3 PCYOX1L OLFML3 PIK3R3 ARL14 LOC257396 PLEK2 DRC12 C6orf52 IFNL1 MYD88 CYP1A1
DECR2 SPECC1L TSPAN14 TMEM256 HEY2 TMEM216 PANK1 DET1 THNSL1 RGL1 SHANK3 ATP2A1 NOCT PRAP1 ZMYND12 ENC1 TSPAN2 LINC00520 KLK11 ATP6V0E2-AS1 BOLA1 ADGRF2P HERPUD1 MT1X TGFB1I1
TP53I3 HMG20A LOC101928505 LRRN4 TDO2 CASP5 AUNIP ALOX12B SLC36A4 PRKXP1 DRC1 ADGRF4 TAF1A-AS1 LOC100506676 NTS C12orf43 RPS27L LTB4R2 TUBA4B SNHG9 ZBED10P MCAT SERPINB8 PLEKHA7 C12orf60
NAB1 CMTR2 ZW10 PELI1 CEBPB TSPAN12 EMC6 HRK DSEL CLDN15 BYSL TNIP1 P2RY14 LCN2 CXCL2 TRIM52-AS1 CCDC191 CMC4 CDCA3 SLC31A2 INHBE S100A3 SACK1A LOC441167 ELFN1
IRF2 FLJ36848 MTFP1 CD74 BIRC3 ANKRD1 ADGRE1 SDHAF1 NUP62CL GAL3ST1 CES1 OR14J1 SSTR5-AS1 MAP3K5 EFNA1 PHLDA2 MT1HL1 LOC101928995 PRSS30P TUBAL3 LOC101927067 CORO2A RELT ANKRD40CL DEDD2
LOC100506295 RARRES1 ZNF211 MATCAP2 LAMB1 SLCO2A1 LOC285628 HARBI1 ZNF607 DNAJB6 TRMT61B PRSS16 TMED7-TICAM2 RITA1 SH2B3 ALOX12 STOML1 FAHD2A CATIP-AS1

Gene list: estrogen_human_human epithelial ovarian cancer (EOC) cells_GDS4066_ligand:63
Study: GDS4066
